Gene list: Pax5 Restoration Progenitor Lymphoblastic GSE52870 1
Species: Mus musculus
Database: Enrichr library RNAseq Automatic GEO Signatures Mouse
Study: GSE52870
Set type: genes differentially expressed between conditions of a GEO RNA-seq study

Up-regulated or higher (250):
Vgll4, Pqbp1, Tor3a, Trio, BC017643, Rcsd1, Vsir, Sesn1, Cyba, Trappc10, Bin1, Gsn, Adam10, Gfra1, Iqsec1, Ripor2, Il10ra, Ube2h, Gm26920, Rnf41, Tmc7, 1600014C10Rik, Irs2, Crhbp, Trim5,
Scimp, Tmem123, Myom2, Zfp831, Tmem255a, Atp8b2, Zfp94, N4bp2, Sat1, Pon2, Cd37, Zcchc24, Irf5, Csf1, Erg, Gpr155, Gfod1, Trp53i11, Dedd2, Ifi30, Plcg1, Rbm5, Zbtb4, Mgrn1, Tmem71,
Pcp4l1, Gramd2a, Irgq, Gpr107, Tmem106b, Scn4b, Ighv2-5, Plxdc1, Tfeb, Themis2, Slc12a6, Gpam, Stambpl1, Pipox, Acsf2, Ppp1r16b, Ms4a1, Plec, Esyt1, Hsd17b11, Slc1a5, Ppt1, Unc93b1, Tcp11l2, Eif2ak3,
Abtb1, Wdfy4, Gga2, Baz2a, Sft2d2, Csf2rb2, Jakmip1, Epha2, Ctsz, Sertad4, Edaradd, Cmtm6, Il17ra, N4bp2l1, Sorbs2, Man1a, 9930111J21Rik2, Vpreb1a, Cyp4f18, Natd1, Entpd1, Myo7a, Trp53inp1, Chd2, Birc3,
Man2a1, Laptm5, Scamp2, Dusp6, Scap, Kdm7a, Klf2, Mxd4, Pik3ap1, Tbc1d20, Mpzl2, Sidt2, Card6, Fgd3, Prkd2, Endou, Arhgap26, Inpp5a, Itpr2, Cerk, Pax5, Zfp740, Dclre1c, Rd3l, Pdzd2,
Lyn, Slc34a1, Fgd6, Pik3r5, Tnfrsf13c, Agpat3, Ttpal, Csf2rb, Tmc6, Shank2, Uhrf2, Rmnd1, Sh2b3, Sash1, Ifngr2, Arid5a, Cytip, Heyl, Mtss1, Cacna1i, B4galt1, Rabgap1l, Kidins220, Sema4b, Usp3,
Smtnl2, Mindy2, H2-Ob, Siglecg, Rdh12, Rapgefl1, Sorcs2, Crebrf, Fry, Elmod3, Map7, Ablim1, Arhgap25, Sik1, Ceacam1, Tbxa2r, AB124611, Klhl24, Arid3b, Ltbp4, Pold4, Napsa, Cd79b, Rag2, Pcdh9,
Rpgrip1, S1pr4, Mindy1, Btg1, Abcb4, Cd22, Sdc4, Mief2, Gsap, Tpm1, Gm11346, Bcl2l1, Coro7, Slc7a7, Tmem164, Acss1, Pycard, 1700030K09Rik, Psen2, Ero1b, Ptprj, Slc60a1, Orai2, Btg2, Evi5l,
Syk, Plekha2, Atp8a1, Cobll1, Bst1, Tspan14, Camk1g, Elk4, Bmf, Gramd4, Sesn3, Pcmtd2, Serinc5, Gramd2b, Rubcn, P2ry10b, Tpt1-ps3, Cd1d1, Maml1, Ypel5, Npc2, Ago4, Traf5, Cpeb4, Cst3,
Rere, Ankrd6, Stat3, Apobec1, Slfn2, Bnip5, Rmnd5b, Nedd9, Nabp1, Slfn8, Galnt10, Sla, Serpina3f, Jak2, Lrrn3, Cd69, Ankrd33b, Ostm1, Stoml1, Gng2, Ldlrap1, Adgre5, Tlr9, Bcl11a, Tespa1

Down-regulated or lower (250):
Abcf2, Adap1, Ahsa1, Aimp2, Alad, Alg8, Amd1, Anp32b, Apex1, Arvcf, Asf1b, Atad2, Atad3a, Atic, Rad54l, Aunip, B3gnt7, Bard1, BC030867, BC055324, Bex3, Bid, Brca2, Brip1, C1qbp,
Ca2, Cbx2, Ccdc34, Cd24a, Cdc25a, Cdc45, Cdc6, Cdc7, Cdca4, Cdca5, Cdca7, Cdca7l, Cdk4, Cdt1, Cenph, Cenpm, Cenpn, Chaf1a, Chaf1b, Chek1, Chtf18, Cluh, Cpne2, Ctps1, Dctd,
Dctpp1, Dkc1, Dnaaf2, Dnajc9, Dnmt1, Dtl, Dtymk, Dut, E2f1, E2f3, E2f8, Ebna1bp2, Emp1, Enkd1, Ercc6l, Exo1, Fabp5, Fads1, Fanci, Fen1, Fignl1, Fkbp4, Ftsj3, Fxn, Galk1,
Gar1, Gart, Gemin5, Gins1, Gins4, Gm10182, Gmnn, Gnl3, Grwd1, Gspt1, Gtf3a, Gtse1, H2ax, Haus4, Haus6, Hdgf, Hells, Hirip3, Hk2, Hnrnpab, Hspd1, Idi1, Ifrd2, Impa2, Impdh2,
Ing5, Ipo5, Irak1bp1, Jade1, Jpt2, Kcnk5, Kntc1, L2hgdh, Lap3, Lig1, Lmnb2, Lsm2, Lta4h, Mcm10, Mcm2, Mcm3, Mcm4, Mcm5, Mcm6, Mcm7, Mcm8, Mcmbp, Metrn, Mms22l, Mtap,
Mthfd1, Mybl2, Nasp, Nbn, Neil3, Nemp1, Noc4l, Myc, Nolc1, Nop2, Nr1d2, Nsd2, Nsl1, Nt5dc2, Nudc, Nup155, Nup62, Nup85, Oaf, Odc1, Oip5, Pals2, Pbk, Pcgf5, Pclaf,
Pcna, Pidd1, Pitrm1, Pkmyt1, Pknox1, Pmf1, Pola1, Pold1, Pold2, Pold3, Pole, Pole2, Rpa2, Polr1b, Pop5, Ppat, Prdx6, Prim1, Prmt5, Prps1, Pus1, Pus7, Pwp2, Rad54b, Ranbp1, Rbbp7,
Rbl1, Rcc1, Rcc2, Rcl1, Rdh10, Rfc3, Rfc4, Rfc5, Rnf168, Rpp30, Rrm1, Rrm2, Rrp1b, Rrs1, Rsl1d1, Ruvbl2, Sapcd2, Sdc1, Sephs2, Sgo1, Shmt1, Sinhcaf, Siva1, Ska3, Skp2,
Slc20a1, Slc25a10, Snrpa1, Acat2, Spc24, Srfbp1, Srm, Srsf2, Ssx2ip, Stmn1, Suv39h1, Suz12, Tbl3, Tcf19, Tfap4, Tgtp1, Thoc3, Timeless, Timm8a1, Tipin, Tk1, Tmem109, Tmem97, Tmpo, Tomm40,
Traip, Trim28, Trim37, Tspan2, Tuba1b, Tubb5, Tubg1, Tyms, Ube2t, Ubr7, Uck2, Uhrf1, Umps, Ung, Usp1, Wapl, Wdr76, Wee1, Rad51, Zbtb12, Zbtb45, Zfp367, Zmynd19, Zwilch
